Gene set: Vehicle tables preparations onlythese osm, PMC5868265 (Table2)
Species: Homo sapiens
Database: Enrichr library Table Mining of CRISPR Studies
Study: PMC5868265
Set type: hits from tables of published CRISPR screens

Genes (23):
- MITD1 (microtubule interacting and trafficking domain containing 1)
- SORCS2 (sortilin related VPS10 domain containing receptor 2)
- IARS1 (isoleucyl-tRNA synthetase 1)
- ANXA11 (annexin A11)
- PTK7 (protein tyrosine kinase 7 (inactive))
- MGST1 (microsomal glutathione S-transferase 1)
- PACSIN2 (protein kinase C and casein kinase substrate in neurons 2)
- PTPN1 (protein tyrosine phosphatase non-receptor type 1)
- LMNA (lamin A/C)
- ACLY (ATP citrate lyase)
- ITGA7 (integrin subunit alpha 7)
- SPTBN1 (spectrin beta, non-erythrocytic 1)
- AP2B1 (adaptor related protein complex 2 subunit beta 1)
- HMOX1 (heme oxygenase 1)
- LPCAT3 (lysophosphatidylcholine acyltransferase 3)
- ITGB5 (integrin subunit beta 5)
- ITGA6 (integrin subunit alpha 6)
- ALDH3B1 (aldehyde dehydrogenase 3 family member B1)
- DHX9 (DExH-box helicase 9)
- CAP1 (cyclase associated actin cytoskeleton regulatory protein 1)
- GPRC5A (G protein-coupled receptor class C group 5 member A)
- FLNB (filamin B)
- FLNA (filamin A)
